Organism: Homo sapiens
Source: Enrichr library LINCS L1000 Chem Pert
Set type: genes differentially expressed after treatment with a drug or compound
Resource: https://clue.io/

Up-regulated or higher (111):
- ABL1 (ABL proto-oncogene 1, non-receptor tyrosine kinase)
- ACP1 (acid phosphatase 1)
- ACTN2 (actinin alpha 2)
- ADAM10 (ADAM metallopeptidase domain 10)
- ADH5 (alcohol dehydrogenase 5 (class III), chi polypeptide)
- AFF1 (ALF transcription elongation factor 1)
- AKR1C2 (aldo-keto reductase family 1 member C2)
- ALG12 (ALG12 alpha-1,6-mannosyltransferase)
- ARHGAP28 (Rho GTPase activating protein 28)
- ASRGL1 (asparaginase and isoaspartyl peptidase 1)
- ATP11B (ATPase phospholipid transporting 11B (putative))
- BAHCC1 (BAH domain and coiled-coil containing 1)
- BATF (basic leucine zipper ATF-like transcription factor)
- BBLN (bublin coiled coil protein)
- C5 (complement C5)
- CA12 (carbonic anhydrase 12)
- CACYBP (calcyclin binding protein)
- CASP8 (caspase 8)
- CBFA2T2 (CBFA2/RUNX1 partner transcriptional co-repressor 2)
- CCL17 (C-C motif chemokine ligand 17)
- CCL25 (C-C motif chemokine ligand 25)
- CD40 (CD40 molecule)
- CDHR1 (cadherin related family member 1)
- CFAP410 (cilia and flagella associated protein 410)
- CFAP45 (cilia and flagella associated protein 45)
- CHRDL1 (chordin like 1)
- CHST5 (carbohydrate sulfotransferase 5)
- CLCN7 (Cl-/H+ antiporter 7)
- CLPX (caseinolytic mitochondrial matrix peptidase chaperone subunit X)
- CNTN1 (contactin 1)
- COCH (cochlin)
- COL8A2 (collagen type VIII alpha 2 chain)
- CRTAP (cartilage associated protein)
- CXCL10 (C-X-C motif chemokine ligand 10)
- CXCL11 (C-X-C motif chemokine ligand 11)
- CYP2J2 (cytochrome P450 family 2 subfamily J member 2)
- CYP2W1 (cytochrome P450 family 2 subfamily W member 1)
- DLGAP4 (DLG associated protein 4)
- DNAJC9 (DnaJ heat shock protein family (Hsp40) member C9)
- DNMT3L (DNA methyltransferase 3 like)
- DSG2 (desmoglein 2)
- EDA (ectodysplasin A)
- EDA2R (ectodysplasin A2 receptor)
- ENSA (endosulfine alpha)
- EP400 (E1A binding protein p400)
- EPAS1 (endothelial PAS domain protein 1)
- EPN2 (epsin 2)
- ERC2 (ELKS/RAB6-interacting/CAST family member 2)
- EZH1 (enhancer of zeste 1 polycomb repressive complex 2 subunit)
- FGA (fibrinogen alpha chain)
- FRS3 (fibroblast growth factor receptor substrate 3)
- FSCN1 (fascin actin-bundling protein 1)
- FZD1 (frizzled class receptor 1)
- GID8 (GID complex subunit 8 homolog)
- GMNN (geminin DNA replication inhibitor)
- GNB5 (G protein subunit beta 5)
- GPR12 (G protein-coupled receptor 12)
- GRID2 (glutamate ionotropic receptor delta type subunit 2)
- HDC (histidine decarboxylase)
- HUS1 (HUS1 checkpoint clamp component)
- IER3IP1 (immediate early response 3 interacting protein 1)
- IL22RA1 (interleukin 22 receptor subunit alpha 1)
- JUN (Jun proto-oncogene, AP-1 transcription factor subunit)
- L1CAM (L1 cell adhesion molecule)
- MAPKAPK5-AS1 (MAPKAPK5 antisense RNA 1)
- MARS1 (methionyl-tRNA synthetase 1)
- MCOLN1 (mucolipin TRP cation channel 1)
- MNAT1 (MNAT1 component of CDK activating kinase)
- MRPL24 (mitochondrial ribosomal protein L24)
- MVB12B (multivesicular body subunit 12B)
- NALF2 (NALCN channel auxiliary factor 2)
- NAXD (NAD(P)HX dehydratase)
- NOTCH1 (notch receptor 1)
- NQO2 (N-ribosyldihydronicotinamide:quinone dehydrogenase 2)
- OSER1 (oxidative stress responsive serine rich 1)
- PLSCR2 (phospholipid scramblase 2)
- PLXDC1 (plexin domain containing 1)
- PLXNA1 (plexin A1)
- PLXNB1 (plexin B1)
- PODXL (podocalyxin like)
- POU3F2 (POU class 3 homeobox 2)
- PPP1R14B (protein phosphatase 1 regulatory inhibitor subunit 14B)
- PRKAG2 (protein kinase AMP-activated non-catalytic subunit gamma 2)
- RBM15B (RNA binding motif protein 15B)
- RFPL2 (ret finger protein like 2)
- RFX1 (regulatory factor X1)
- RGS5 (regulator of G protein signaling 5)
- RIMS2 (regulating synaptic membrane exocytosis 2)
- RNASEH2A (ribonuclease H2 subunit A)
- RPA2 (replication protein A2)
- RPL18 (ribosomal protein L18)
- SIKE1 (suppressor of IKBKE 1)
- SLC22A1 (solute carrier family 22 member 1)
- SLC27A3 (solute carrier family 27 member 3)
- SLC29A1 (solute carrier family 29 member 1 (Augustine blood group))
- SLC30A10 (solute carrier family 30 member 10)
- SLC3A2 (solute carrier family 3 member 2)
- SNAPC3 (small nuclear RNA activating complex polypeptide 3)
- SOX11 (SRY-box transcription factor 11)
- SPINK2 (serine peptidase inhibitor Kazal type 2)
- SPN (sialophorin)
- SPPL2B (signal peptide peptidase like 2B)
- SQLE (squalene epoxidase)
- SRPK3 (SRSF protein kinase 3)
- SSTR3 (somatostatin receptor 3)
- STX1A (syntaxin 1A)
- TAX1BP1 (Tax1 binding protein 1)
- TGFB2 (transforming growth factor beta 2)
- TMEM39B (transmembrane protein 39B)
- TPM1 (tropomyosin 1)
- ZNF148 (zinc finger protein 148)

Down-regulated or lower (13):
- CD81 (CD81 molecule)
- AKR1C1 (aldo-keto reductase family 1 member C1)
- ATG9A (autophagy related 9A)
- CLN3 (CLN3 lysosomal/endosomal transmembrane protein, battenin)
- HSPA1A (heat shock protein family A (Hsp70) member 1A)
- ISL1 (ISL LIM homeobox 1)
- EML3 (EMAP like 3)
- CREB3L1 (cAMP responsive element binding protein 3 like 1)
- FOXG1 (forkhead box G1)
- BBS7 (Bardet-Biedl syndrome 7)
- DRAM1 (DNA damage regulated autophagy modulator 1)
- ALDH6A1 (aldehyde dehydrogenase 6 family member A1)
- ERAP1 (endoplasmic reticulum aminopeptidase 1)

Gene set: CPC006 VCAP 6H-cyclosporine-10.0
